# CPC006 HCC515 24H-piplartine-10.0

Organism: Homo sapiens
Source: Enrichr library LINCS L1000 Chem Pert
Set type: genes differentially expressed after treatment with a drug or compound
Resource: https://clue.io/

Up-regulated or higher (113):
GAS2, TBC1D9B, VAMP2, FAM53C, ASXL2, VWA7, SH3BP5, BAP1, BCAN, ESD, NRL, HSD17B11, AQP1, P4HA2, DYNC1LI1, EOLA1, COL1A1, ALOX5AP, ABI2, HSPH1, ACAN, XYLB, DMAC2L, ERLIN1, STK10,
PPP3CA, CTBP1, CAPZA2, CT62, PMM2, CAPRIN1, FUT1, ADAM23, KLHL21, CARD9, CLN3, ANP32A, UBQLN2, HTR5A, PTK2B, DPYSL3, ALDOB, LAP3, LINC00588, EI24, P4HTM, EXOSC5, CDH15, CA6, HCG4B,
CCND2, CLEC4A, IGHM, ADCYAP1, CDH3, POLD4, CDHR1, LYRM1, PUDP, CD40, LMO4, CRKL, CCND3, EGFR, AASS, C6orf62, KCNMA1, PKP3, CLP1, EDEM3, JPT2, MELK, CCL25, ZNF329, CD81,
CEP97, NPRL3, MAPK1IP1L, KIRREL1, BMP7, SYNGR3, XK, ATN1, VPS26C, LOX, CNTNAP2, CFH, NFKBIE, AMDHD2, ODR4, DNASE1L1, ANKRD12, AKR7A2, ESR1, AAGAB, EP300, ADCK2, MPIG6B, HADHA, GPHN,
PHGDH, BMP15, ERGIC3, ARIH2, APOE, SLC35F6, CALCA, ANKRA2, DENND2D, LOXL1, GMPPA, BNC2, RPIA

Down-regulated or lower (145):
- ABHD2 (abhydrolase domain containing 2, acylglycerol lipase)
- ACTB (actin beta)
- ADAM5 (ADAM metallopeptidase domain 5 (pseudogene))
- ADAR (adenosine deaminase RNA specific)
- ADGRE3 (adhesion G protein-coupled receptor E3)
- AKT1 (AKT serine/threonine kinase 1)
- AKTIP (AKT interacting protein)
- ALDH3B1 (aldehyde dehydrogenase 3 family member B1)
- ALDH6A1 (aldehyde dehydrogenase 6 family member A1)
- AMD1 (adenosylmethionine decarboxylase 1)
- AMH (anti-Mullerian hormone)
- ANAPC5 (anaphase promoting complex subunit 5)
- ANKRD12 (ankyrin repeat domain 12)
- ANXA2P3 (annexin A2 pseudogene 3)
- AP2B1 (adaptor related protein complex 2 subunit beta 1)
- ARHGAP32 (Rho GTPase activating protein 32)
- ARHGAP33 (Rho GTPase activating protein 33)
- ATP2A3 (ATPase sarcoplasmic/endoplasmic reticulum Ca2+ transporting 3)
- AURKA (aurora kinase A)
- BCL6 (BCL6 transcription repressor)
- BCLAF1 (BCL2 associated transcription factor 1)
- BLNK (B cell linker)
- BLOC1S1 (biogenesis of lysosomal organelles complex 1 subunit 1)
- BNIP3 (BCL2 interacting protein 3)
- BTN3A1 (butyrophilin subfamily 3 member A1)
- C1D (C1D nuclear receptor corepressor)
- CALHM2 (calcium homeostasis modulator family member 2)
- CALM1 (calmodulin 1)
- CAPN2 (calpain 2)
- CASP10 (caspase 10)
- CBLB (Cbl proto-oncogene B)
- CD24 (CD24 molecule)
- CD40 (CD40 molecule)
- CD82 (CD82 molecule)
- CDC14A (cell division cycle 14A)
- CDC16 (cell division cycle 16)
- CDHR5 (cadherin related family member 5)
- CDK10 (cyclin dependent kinase 10)
- CDKL3 (cyclin dependent kinase like 3)
- CDKN2D (cyclin dependent kinase inhibitor 2D)
- CEP72 (centrosomal protein 72)
- CHRNA4 (cholinergic receptor nicotinic alpha 4 subunit)
- CLEC5A (C-type lectin domain containing 5A)
- CMPK1 (cytidine/uridine monophosphate kinase 1)
- CNOT4 (CCR4-NOT transcription complex subunit 4)
- COL10A1 (collagen type X alpha 1 chain)
- COL4A3 (collagen type IV alpha 3 chain)
- COPB2 (coat protein complex I subunit beta 2)
- COPE (coat protein complex I subunit epsilon)
- CPNE6 (copine 6)
- CPOX (coproporphyrinogen oxidase)
- CRK (CRK proto-oncogene, adaptor protein)
- CRYAB (crystallin alpha B)
- CSGALNACT2 (chondroitin sulfate N-acetylgalactosaminyltransferase 2)
- CTAG2 (cancer/testis antigen 2)
- DAXX (death domain associated protein)
- DCAKD (dephospho-CoA kinase domain containing)
- DDAH1 (dimethylarginine dimethylaminohydrolase 1)
- DHX34 (DExH-box helicase 34)
- DICER1 (dicer 1, ribonuclease III)
- DNPH1 (2'-deoxynucleoside 5'-phosphate N-hydrolase 1)
- DPT (dermatopontin)
- DPY19L2P2 (DPY19L2 pseudogene 2)
- DUSP3 (dual specificity phosphatase 3)
- ECEL1 (endothelin converting enzyme like 1)
- EDA2R (ectodysplasin A2 receptor)
- EFNA4 (ephrin A4)
- EIF3H (eukaryotic translation initiation factor 3 subunit H)
- EIF5A (eukaryotic translation initiation factor 5A)
- ELF4 (E74 like ETS transcription factor 4)
- EPRS1 (glutamyl-prolyl-tRNA synthetase 1)
- ERBB2 (erb-b2 receptor tyrosine kinase 2)
- ETAA1 (ETAA1 activator of ATR kinase)
- ETF1 (eukaryotic translation termination factor 1)
- GABBR1 (gamma-aminobutyric acid type B receptor subunit 1)
- GABRP (gamma-aminobutyric acid type A receptor subunit pi)
- GFI1B (growth factor independent 1B transcriptional repressor)
- GM2A (ganglioside GM2 activator)
- GNA11 (G protein subunit alpha 11)
- GPR161 (G protein-coupled receptor 161)
- GUCY1A2 (guanylate cyclase 1 soluble subunit alpha 2)
- H2AC6 (H2A clustered histone 6)
- HBB (hemoglobin subunit beta)
- HESX1 (HESX homeobox 1)
- HNRNPL (heterogeneous nuclear ribonucleoprotein L)
- HPCA (hippocalcin)
- HSPA1A (heat shock protein family A (Hsp70) member 1A)
- HTR3A (5-hydroxytryptamine receptor 3A)
- IDH3G (isocitrate dehydrogenase (NAD(+)) 3 non-catalytic subunit gamma)
- IHH (Indian hedgehog signaling molecule)
- IKBKE (inhibitor of nuclear factor kappa B kinase subunit epsilon)
- KDSR (3-ketodihydrosphingosine reductase)
- LINC00574 (long independently transcribed non-coding RNA 574)
- LRRC41 (leucine rich repeat containing 41)
- LSR (lipolysis stimulated lipoprotein receptor)
- MACF1 (microtubule actin crosslinking factor 1)
- MFNG (MFNG O-fucosylpeptide 3-beta-N-acetylglucosaminyltransferase)
- NAV2 (neuron navigator 2)
- NPEPL1 (aminopeptidase like 1)
- NRCAM (neuronal cell adhesion molecule)
- NRP1 (neuropilin 1)
- OXCT1 (3-oxoacid CoA-transferase 1)
- PAICS (phosphoribosylaminoimidazole carboxylase and phosphoribosylaminoimidazolesuccinocarboxamide synthase)
- PDE4DIP (phosphodiesterase 4D interacting protein)
- PHC1 (polyhomeotic homolog 1)
- PHKB (phosphorylase kinase regulatory subunit beta)
- PIGB (phosphatidylinositol glycan anchor biosynthesis class B)
- PKLR (pyruvate kinase L/R)
- PLXNA1 (plexin A1)
- PPFIBP2 (PPFIB scaffold protein 2)
- PPIA (peptidylprolyl isomerase A)
- PPP1R13B (protein phosphatase 1 regulatory subunit 13B)
- PRKACA (protein kinase cAMP-activated catalytic subunit alpha)
- PSMG1 (proteasome assembly chaperone 1)
- REEP4 (receptor accessory protein 4)
- RFX1 (regulatory factor X1)
- RPA1 (replication protein A1)
- RPL18 (ribosomal protein L18)
- RPL31 (ribosomal protein L31)
- RPL39L (ribosomal protein L39 like)
- RPS6KA1 (ribosomal protein S6 kinase A1)
- RREB1 (ras responsive element binding protein 1)
- RRP1B (ribosomal RNA processing 1B)
- SERPINB3 (serpin family B member 3)
- SIKE1 (suppressor of IKBKE 1)
- SLC30A10 (solute carrier family 30 member 10)
- SLC38A6 (solute carrier family 38 member 6)
- SLC38A7 (solute carrier family 38 member 7)
- SLC3A2 (solute carrier family 3 member 2)
- SOX11 (SRY-box transcription factor 11)
- SPINK2 (serine peptidase inhibitor Kazal type 2)
- SSTR3 (somatostatin receptor 3)
- STAT5B (signal transducer and activator of transcription 5B)
- TACC2 (transforming acidic coiled-coil containing protein 2)
- TGFBR2 (transforming growth factor beta receptor 2)
- THAP11 (THAP domain containing 11)
- TOX4 (TOX high mobility group box family member 4)
- TRAM2 (translocation associated membrane protein 2)
- TRAPPC6A (trafficking protein particle complex subunit 6A)
- UCP3 (uncoupling protein 3)
- WNT7A (Wnt family member 7A)
- WSB2 (WD repeat and SOCS box containing 2)
- ZNF783 (zinc finger protein 783)
- ZNHIT2 (zinc finger HIT-type containing 2)
- ZNHIT6 (zinc finger HIT-type containing 6)
